SPB02137
Homo sapiens, Enrichr library LINCS L1000 Chem Pert Consensus Sigs

Set type: genes differentially expressed after treatment with a drug or compound
Resource: https://maayanlab.cloud/sigcom-lincs/#/Download

Up-regulated or higher (245):
AKR7A3, OXCT1, TMPO, SLCO4A1, PCSK6, PFKP, WASF1, NEK2, EPN2, HNMT, TIMM9, CA11, APOL1, KRT17, PON2, PEA15, STMN1, PDE2A, ATF5, MAGEA6, TLR4, CRIP2, CASP8, E2F2, PIEZO1,
PHKB, SERPINB5, SOCS1, RPL10, PMM2, JCHAIN, LMO4, FNBP4, S100A12, NMD3, RTN2, INTS13, C1GALT1C1, CRLF1, SMYD2, TOP2A, PALM, CITED2, TPD52, PLCB1, INHBB, PSMD3, ETNPPL, KRT18, SNRPB,
NPDC1, KIF20A, PXDC1, CSF2RB, MICAL2, PSMD10, CD70, CKS1B, HMOX2, ANAPC2, HACD3, SIRPA, NEK7, ANXA4, LMNB1, C4BPB, TMEM123, MYOF, ACTB, CD36, PRODH, DSG2, CTNND1, KDM3A, GPR37,
PPBP, TNFRSF21, CALML5, CCL17, BNIP3L, NRGN, BCL2L1, SLC33A1, SH3GLB2, BNIP3, PLA2G7, MAN2A1, EGLN3, TCF7L2, ENO1, DNAJA3, COL4A5, SCP2, SH3GL3, TENT4A, REXO2, ALCAM, SH3YL1, CLTA, MPI,
ECT2, PCNA, OGT, DAAM2, EFEMP1, CHN1, SIAH2, IL32, PPP2R5A, IVNS1ABP, CPOX, S100A8, FZD6, NOTCH2, DRAM1, FARP1, ATP8A1, CDK18, EPS15, PLK2, PIN1, CD55, TRAPPC3, SELENBP1, MEX3D,
PIP5K1B, SLC14A1, POSTN, DCAF8, ENPP2, CCNE2, PSMB9, SLC16A1, MAP3K4, RAPGEF5, CRKL, USP1, DTX4, ZDHHC13, NPR3, SPOCK1, SRGN, COL11A1, AIDA, TRIM2, GABBR1, GRAMD2B, MYO1D, MAP7, PAQR4,
APOB, PPP1R13L, BCL2L2, TFRC, ATP10D, PLXNB2, LPCAT4, CLDND1, PLXND1, FLNB, FUBP1, PDGFC, ANPEP, HOXB2, SAP30, HK2, ZDHHC11, KAT2B, CDC20, LY6E, EFHD1, TCF7L1, ELF5, SMPDL3A, DCUN1D4,
AMIGO2, SLAMF1, CD46, ELOVL1, MPC2, SERPINI1, MYBL1, SHMT2, GSDMB, MAP3K5, GRB7, CLIC3, CST6, TJP2, HEPH, MYRF, UNC13B, CDC42BPB, COMP, IL15RA, MVP, TMPRSS2, PPFIBP2, GBP1, KPNA2,
SERP1, CTSV, SUPV3L1, RIN2, HBD, INSIG2, ADO, MXI1, PLAGL1, HOXB6, OMG, TPD52L1, REEP5, SMCO4, DPYD, EIF2AK1, MMP12, VPS72, TES, IDE, PAX6, KRT7, PWP1, NHERF1, SPINK1,
TNIP1, PRC1, TMEM176B, KRT23, ADM, MAGEA3, RCAN2, RAD23B, SLC2A1, JADE2, HOXC6, SLC35A1, KRT8, ALG13, VNN1, ARPC3, ATXN1, RABGGTB, GREM1, FAM3C

Down-regulated or lower (248):
ABCA8 ACTG2 ADGRA3 ADH1B AEBP1 AGR2 AHCY AKAP12 AKIRIN1 AKR1B1 AKR1B10 AKR1C1 AKR1C2 ALDH1A1 ALDH1A3 ALDH3A1 ANXA1 AOC3 APOD ARMCX1 ASRGL1 ATF3 ATP1A2 ATP1B3 ATP5ME
AXL BAD BIN1 BRD2 BTG2 C1R C1S C7 CAND2 CCL20 CCN2 CCNA1 CD163 CD93 CDH2 CDO1 CEP57 CFD CHL1 CHODL CHRDL1 CKM CLDN10 CLU COL2A1
COL6A2 COL6A3 COX6C CPM CRISPLD2 CRK CTH CX3CR1 CXCL1 CXCL2 CXCL3 CXCL5 CXCL8 CYBA CYBB CYP1B1 CYP4B1 CYP51A1 DACH1 DCHS1 DCN DES DHDDS DLC1 DLD
DNAJB1 DNAJB4 DOK5 EBNA1BP2 EDNRA EFEMP2 EFNB2 EIF5A EMP1 EMX2 ESR1 EYA2 FAM107A FBLN5 FBN2 FBXO11 FCGBP FHL1 FOSB FRZB G0S2 GFPT2 GNAS GNG11 GPC3
GPM6B GPX3 GSR GULP1 HEY1 HLA-DMB HMBOX1 HMGA1 HMGCS1 HMOX1 HOMER1 HSPA1A HSPA2 HSPA6 ID1 ID4 IFIT1 IGF1 IL6R INSM1 ISYNA1 ITM2A JAM3 KCTD5 KLF2
KLHL21 KLHL41 KRR1 KRT13 KRT5 LAMA4 LAMB1 LCN2 LEF1 LTB LTBP3 LTF LYN MAOB MATN2 MBP MCAM MEIS2 MEOX2 MGP MID1 MLF1 MMP3 MNS1 MRPS16
MSH6 MSX1 MXRA5 MYOT NAMPT NCAM1 NDN NDNF NEBL NME4 NOVA1 NR1D2 NR4A2 NRCAM OGN OLFM4 OLFML3 OPHN1 PCDH9 PCOLCE PEG3 PER2 PHYH PIGT PKIA
PLA2G2A PLN PLTP PRMT1 PSMA7 PTN QDPR RAI2 RETREG1 ROBO1 RPS4Y1 RRP12 RUBCNL S100A2 SAT1 SCG2 SCG5 SCGB1A1 SCUBE2 SERPINA3 SERPINF1 SFPQ SH3BGR SLC26A2 SLC35E3
SLC43A3 SLC47A1 SLIT2 SLPI SNAI2 SORBS1 SPARC SPARCL1 SRPX STK10 STX18 TCEAL2 TCF7 TCIM TENM3 TENT5A TFPI2 TGFB1I1 TGFBR3 THBS4 THSD7A TIMP3 TIMP4 TNFAIP3 TNNC1
TNNT1 TSPYL5 TUBA1A TUBB2A TUBB2B TUBB6 TWIST1 UCHL1 UGDH VAT1 VDAC2 VWF WFDC2 WWP1 ZFP36 ZFPM2 ZIC1 ZNF264 ZNF329 ZNF331 ZNF423 ZNF586 ZNF91
